# Fidaxomicin

Organism: Homo sapiens
Source: Enrichr library LINCS L1000 Chem Pert Consensus Sigs
Set type: genes differentially expressed after treatment with a drug or compound
Resource: https://maayanlab.cloud/sigcom-lincs/#/Download

Up-regulated or higher (244):
ACP5, ADAT1, ADD3, ADH5, AHSG, AK4, AKR1C3, ALAS2, ALB, ALDH1A3, ANXA1, APOA1, APOC1, APOC3, APOH, ARG1, ARMCX2, ASCL1, ATF5, ATG3, ATIC, ATP5F1C, ATRAID, B4GALT4, BCL2A1,
BEX1, CACNA2D2, CALB1, CD52, CDC42, CDCA4, CDH1, CEACAM1, CEACAM5, CEACAM6, CEBPG, CFAP298, CH25H, CLDN3, COG7, CRABP1, CRABP2, CREM, CSTB, CTSS, CTSZ, CXCL8, DCBLD2, DDIT3, DDIT4,
DDX21, DGUOK, DHRS9, DHTKD1, DIO1, DIO2, DKK1, DKK2, DKK4, DLK1, DMBT1, DNAJA3, DUS4L, DYNLT1, E2F2, EDN3, EIF4EBP1, EPCAM, ERAP2, ERC1, EREG, ESR1, ESRP1, FABP1, FABP5,
FABP7, FBP1, FEZ1, FKBP14, FXYD3, GABRP, GALNT12, GAPDH, GATM, GCFC2, GDF15, GGH, GJB1, GM2A, GNAQ, GPM6B, GPX2, GPX7, GREB1, GSTM3, GTF2H5, GYPC, HAL, HAT1, HBB,
HEY1, HMGCS2, HOMER1, ID1, IFI27, IFI44, IFIT1, IL13RA2, IL1A, INHBA, ISG15, ITIH2, KLF6, KLHL23, KRT23, KRT5, KYNU, LAMP3, LAP3, LGALS1, LMNB1, LMO2, LPXN, LRIG1, LRRC17,
LTBP1, LY6H, LYZ, MAD2L1, MAGEA3, MAGEA6, MANSC1, MCTP1, MCTS1, MECOM, MGAT4A, MGLL, MRPL40, MSX1, MTERF3, MYBL1, NCALD, NFATC3, NIP7, NMI, NPM1, NPRL2, NQO1, NRN1, NT5E,
NTRK2, OGFOD1, OXA1L, P2RX4, PBK, PCK2, PCSK1, PFKL, PFN2, PHACTR4, PHLDA1, PIGP, PLAT, PLGRKT, PLP1, POPDC3, POT1, POU4F1, PPARG, PPBP, PRAME, PRKCH, PROM1, PRR15L, PSAT1,
PSMB10, PSMD10, PTPRZ1, PUDP, RAD23B, RAPGEFL1, RBM3, RBP1, RCAN1, RFWD3, RIPK2, RMND1, RRS1, RSL1D1, S100A2, S100P, SCG2, SCG5, SCGB2A1, SELE, SERPINA1, SERPINA3, SERPINA6, SERPINB2, SERPIND1,
SGCB, SH3BGR, SH3YL1, SIGMAR1, SLC16A6, SLC25A15, SLC25A46, SLC2A10, SLC35E3, SLC35G2, SLC7A11, SMAGP, SMARCA1, SNAPC3, SNCA, SORD, SPAG16, SPP1, SQOR, SRC, SRGN, SRPX2, STC2, STEAP1, STK10,
SUMO3, TACSTD2, TARBP1, TF, TKTL1, TM4SF1, TPBG, TSPAN7, TSPYL5, TXNDC9, TYRP1, UBE2E3, UBE2G2, UCHL1, UGT2B28, VAT1, WIF1, ZFP36L2, ZIC1

Down-regulated or lower (244):
ABCC5, ABHD4, ADAMTS3, ADGRF5, ADGRG2, ADIRF, AHNAK2, AIM2, ALOX5, AMOTL2, ANGPT1, ANGPTL2, ANGPTL4, ANOS1, AOC3, AOPEP, APMAP, AQP3, ARG2, ARHGAP29, ARID4B, ASPN, ATP1B3, ATP9A, BAD,
BIK, BLNK, BRD8, BSG, BTG2, C1QB, C1R, C1S, CALCA, CANT1, CAPN1, CASD1, CASP2, CCL21, CCN3, CCNB2, CCND2, CCNG2, CD36, CD55, CD81, CD9, CDK2AP2, CDKN1C, CELF2,
CFD, CHI3L1, CHRDL1, CHST1, CHST15, CKB, CLU, CNDP2, COL14A1, COL1A1, COL9A2, COQ8A, COXFA4L2, CP, CRLF1, CRYAB, CTNND1, CXCL13, CXCL9, CYCS, CYP1B1, CYP21A2, DAPK1, DDB1, DDX3Y,
DEGS1, DGAT1, DHCR24, DNAJB4, DPYSL2, DSE, EFNA1, EIF1AY, EIF5, EMP3, ENPEP, ENPP2, EPHA2, EPS8L2, FAM13A, FAM13B, FAM8A1, FBLN1, FDXR, FIS1, FLT1, FRZB, FURIN, GABRE, GAS1,
GBP2, GNAI1, GPX3, GSTT1, GTPBP8, GZMK, HACD2, HELZ, HLA-DQA1, HNRNPL, HOXC6, HSPA1A, HSPB8, HSPH1, IL6R, INSR, IP6K2, IRS2, KCNQ1, KDM5D, KIAA0930, KLK11, KRR1, LAMB3, LGR4,
LGR5, LIMCH1, LMOD1, LPCAT1, LPIN2, LTBP3, LXN, MAF, MAOA, MAOB, MAP3K5, MCOLN1, MDFIC, MED13, MEF2C, MFAP5, MFGE8, MRPS2, MSLN, MTUS1, MYH9, MYLK, NCOA2, NDRG1, NELL2,
NINJ1, NINJ2, NOTCH1, NOTCH2, NPEPPS, NPTX2, NR2F1, NR4A2, NUAK1, NVL, OSBPL3, P3H2, PAEP, PBXIP1, PCLAF, PCNA, PCP4, PDGFRL, PERP, PGAM1, PIEZO1, PIM1, PIM2, PKM, PLA2G2A,
PLAAT4, PLCG2, PLEKHM1, PLN, PLPP1, PMP22, POU2AF1, PRKCZ, PSD3, PTGDS, PTGER3, PTGER4, PTPRE, PUF60, RAB11FIP2, RAB8A, RARRES1, RARRES2, REG1A, RETREG1, RGS5, RNF167, RNH1, RPS4Y1, SC5D,
SCPEP1, SELENOP, SEMA3F, SERPING1, SETBP1, SGMS1, SIDT2, SIK1, SLC12A2, SLC39A14, SLC46A3, SLIT2, SMAD7, SMCO4, SNCG, SORBS1, SPON1, SPON2, STAB1, STIP1, STK26, SYBU, TAGLN, TAP1, TBL1X,
TCF7L2, TERF1, TIAM1, TM7SF2, TMEM135, TNFRSF10B, TOP1, TPSAB1, TYMS, UCP2, USP47, VPS4B, WASHC4, WSB1, WT1, YBX3, ZBED2, ZFP36L1, ZFPM2
